Set: BRD-K23467057
Species: Homo sapiens
Database: Harmonizome dataset LINCS L1000 CMAP Chemical Perturbation Consensus Signatures
Set type: small molecule perturbation
Association: gene-small molecule associations by differential expression of gene following small molecule perturbation
Measurement: gene expression by L1000 assay

Increased expression (278):
RPS3A, RPS27A, RPS14, WHRN, C11orf21, STK25, FRAS1, TYR, PHYHIP, RPL22, TYRP1, AKR1C3, RPL37, FKBP1B, MCOLN3, CBFA2T3, ZBTB24, ATP7B, CNDP2, THAP4, GPR143, MMP12, A4GALT, DSPP, RPS13,
CCN3, FTL, NRIP2, ABHD11, RPS21, MADCAM1, CAMK1, RPS15A, PAX2, RPS6, TOP2A, TEX264, CXCR4, EN2, MAPK13, SPEF1, MEOX1, GRM4, JHY, HPS1, KLF4, PPP1R7, PDCD6, RGS9, ZMYND10,
FMO1, H6PD, OCA2, FAT4, SLC16A8, TRIM48, DRC11, PLCB1, KDELR1, SLFN12, PYCARD, DTYMK, PGLYRP4, KDM5D, LHX1, OLA1, SERTAD3, KCNA10, RENBP, PLCH2, GRM1, EBNA1BP2, ANKRD6, ALOX15, PDE9A,
ATN1, KCNIP2, RPL13A, KIR3DL3, DNAAF11, ACKR3, TNFRSF14, SPON2, TSC22D4, AKR1B10, MYCL, FUT2, FAT2, TUBA8, RNF208, DYNLRB1, UROS, SLC35D2, SMNDC1, CD1C, RCBTB1, FMOD, CCDC170, HEY2, RPL29,
MIR124-1HG, NMT2, PPM1H, NAAA, NUDT18, ADRA2C, CCNO, RNPEPL1, CLDN3, VEGFB, ARF5, ERMP1, PLGRKT, PRKAR2B, AKR1C1, CLDN9, RPS29, PLCB2, AASDHPPT, FBXW10B, RRAS, LORICRIN, CHP2, TLK1, SLC25A11,
LYRM9, HBQ1, STAP2, HCFC1R1, TGFBI, TPPP, APEH, ABCA2, SYT2, RBM3, KRT1, RAB32, RPL28, CDK16, SLC44A4, VRTN, PMAIP1, RHAG, SSH3, TSNAXIP1, DHRS7B, PDYN, CISH, ZBTB44, GFRA3,
PPCS, SCAF8, RELN, EMX2, FCER1A, USP20, EGOT, MFF, CFAP410, PAX8, NFE2, TRPV2, KCTD17, ABCG4, SFN, CD207, RHOB, PRUNE1, AP1G2, CYB561D2, NDUFA10, BBOF1, F3, DLEC1, EDA,
INO80B, H2AX, GJA4, TMEM176A, HTR3A, EPHA1, EGFL6, FGF17, PAOX, RAB38, ATIC, ISLR, HOXB7, UROD, RGS14, HDAC11, RHOC, TMEM121, GLI1, WDR13, F13A1, DNAH7, BTN2A3P, KIF5A, PCBD1,
CPQ, NHEJ1, ALPG, SOX17, DNM3, ERAP2, PECR, TEX13B, RNLS, TMC6, TJP3, GPR137, ST20, MUC4, NSG1, GPR6, NR2F6, FGFR3, AGAP1, PIERCE1, REM1, MYL5, ESPN, DNAAF1, KYAT3,
HCP5, HS1BP3, PRAF2, DNAI7, BABAM1, ZNF467, ZNF556, SIX1, WFDC2, CD200, NPEPL1, MATN4, DALRD3, SOHLH2, RB1, COL18A1, TPSG1, SLC67A1-AS, TCHH, PSTPIP1, SERPINB8, FBXW4P1, AKR1C2, GSK3A, TRAPPC6A,
CYP2W1, FBXW4, MREG, UCHL1, MRPL12, TARBP2, RNF126P1, P3H1, KRT2, MZT2A, EHMT2, RAPGEFL1, DSC1, GTF2H4, TACSTD2, HOXB5, SERPINA1, CIC, CSF2RB, MDK, AGAP2, CROCC, RAPSN, TRAPPC9, SPRY2,
P2RY14, VDAC1, PGAP4

Decreased expression (409):
LPAR2, XRCC6, PURG, OLR1, NIN, PDE6H, ZBED4, HSD17B6, PLA2G1B, MAU2, TRIM23, SMG7-AS1, RPL41, DHFRP3, CPA1, CRISP2, GPR75, ZNF214, SNX29P2, GLRA3, FAM131B, CYLC2, TNFAIP1, PLS3, BRINP3,
HBE1, ACSL6, SOX30, ZNF407, GNMT, ST13, LPAR4, TSPAN2, ATAD5, RPL23A, CFL1, MYO7B, XIAP, LRRC2, DNASE2B, SLC6A1, ADAMTS20, RAD21L1, CLEC2D, NR2C2, LDHAL6B, PAPOLB, ZNF674, GADD45A, FCGR1A,
ZNF471, PITPNB, ADI1, CNGA3, HMGN5, CDY1, MLNR, TULP2, APC, CEP97, RPE65, CRCP, JAKMIP2, AGFG2, STAMBPL1, SUV39H2, CHM, CRYBA2, CNGA1, CWH43, B3GALT2, MYH4, SGCG, KNL1, SLC12A2,
IQGAP1, PNLIP, MOBP, ADCY10, SLC16A2, GYS2, ADAM2, THAP9, RPS18, CLCA3P, CNGB1, EN1, USH2A, ITGB1BP2, LPA, MTHFD2L, YME1L1, DESI1, DRG1, EEF1A1, ACOXL, SUMO1, ZNF480, LUC7L3, LRAT,
DMRT1, SYNE2, BTAF1, CYP2C19, CWC25, RFPL1, EXOC6B, SLC25A31, ARHGEF26, ZNF81, MCF2L2, RPL37A, ALDH7A1, SPAG9, MORC1, EDDM3B, CMKLR2, DDX1, C6, ZNF675, TAF7L, PDC, CLSTN2, ZXDB, TNFSF15,
AOC3, ZNF80, TRMT44, JOSD1, FAM13C, SPRYD7, PTH, KCNMA1, FEZF2, ART3, SBNO1, CCR4, SLC30A4, AGBL3, FGF12, RARS2, KCNIP1, FAM163A, R3HCC1L, SEMG1, CCL7, HNRNPA3P1, CTH, POLR3F, UBR2,
CHRNB4, PDE6C, NSUN6, PIWIL1, ANKRD7, HMBOX1, MOG, OR3A1, FCN2, TGFBR1, DAP3, RAVER2, TBR1, TMOD2, TAF13, H2BC5, TRIM36, APOL6, MYH15, GRIK3, SLC1A1, PRPF3, OR10J1, RCAN3, CACNA1C,
CCDC144A, NUCB2, YBX1, TAF1B, GAPVD1, HPSE, C22orf46P, GGA2, CSF2, CYP3A43, RFPL1S, SLC26A4, SLC35B1, BPESC1, CADPS, PSMG1, CRTC3, ZNF331, KTN1, IFNA8, ERP29, ZDHHC8BP, CAMK2G, GNA12, RAP1A,
CD4, ELAVL2, SPO11, OPRM1, GRK4, TEX2, IK, EPPIN, CBLL1, SATB1, MIR9-1HG, RNPS1, KIAA0408, CYP39A1, CRELD2, PLAAT1, MGAT4C, NXT2, MAML3, OPN1SW, PTPN11, BCLAF1, UFC1, TEX12, TAS2R16,
SPICE1, TENM1, ASB7, GNAT3, CDH13, ATF4, RORB, PCDHGC3, AFM, TNP2, ESRRG, AP4E1, ZFP69B, USP47, ZNF204P, HADHB, GATA4, LPAL2, HERC2P3, VHL, CALCOCO2, HRH4, VIP, MAP3K4, PIGA,
MTNAP1, STK38L, PDE12, ADRA1D, MSX2, PRKN, HGFAC, KRT12, POPDC2, PTPRK, DMXL1, SCUBE3, CPEB3, MTRF1L, RNF17, MAB21L2, ARL15, CDON, TMED2, SLC22A1, MAP3K7CL, SCRG1, GCC1, ATP13A3, ZNF780B,
MBTPS1, TKTL1, APOF, ZNF223, NME1, ASCL2, RPL7A, PWAR5, CYP1A2, MTMR7, GOSR1, FBXO38, IFNA2, INSIG2, PPP4R3B, SEPTIN6, ZNF460, CHRM3, HAO1, ATP2A2, DPYSL3, PLSCR2, INTS7, SHCBP1, SCAPER,
DCP2, ASIC3, LECT2, P2RY1, PEX5L, AFAP1, NRG1, CTPS1, GPC5, MMP16, GALR1, SYCE1L, FZD3, CSTF2, CLSPN, NAALAD2, MCFD2, SPACA1, AGGF1, GRIK1, ITIH4, IL36G, HSD17B4, SERPINA4, HSP90B1,
ANKRD12, SLC14A1, SMC6, SMG1, ZNF254, ZNF10, ELOB, DIAPH1, GGCX, LCOR, AZGP1P1, CHML, UQCRB, IAPP, HNRNPA2B1, ZNF484, CMPK1, LINS1, MORF4L2, SSTR2, RPS23, GPR22, PRND, KCNJ8, EIF2S2,
GP6, AKR1D1, TDRD1, SLC8A1, RPL21, PDIA6, TMEM147-AS1, KCNB1, GAP43, KCTD5, MACO1, ANKHD1, IMMT, MINAR1, DIS3, NOX3, HAUS6, TMX4, GABPA, DNAJA1, IMPG1, OR2J2, F13B, RPS24, TOB1,
DIRAS3, XYLT1, HAPLN1, OTC, NTNG1, RINT1, MATCAP2, DST, ATP1B4, ZNF682, FICD, NEK1, NACA2, MAGIX, TRPC5, ZSCAN32, TAF1A, DENND1B, GOT2, DKC1, SLC39A14, H2BC17, KCTD20, PRG4, SPATA6L,
AMELX, SMIM2, GNA11, IL1A, GCM2, ASNS, DGKE, TRPC4, ANGPTL3
